Silenced gene: PROKR1
Species: Homo sapiens
Database: CM4AI KOLF21J CRISPRi Gene Perturbation Atlas, Harmonizome

Up-regulated genes (239):
ABCC9, ABLIM2, ACKR5, ADAM20, ADAM29, AFM, ALDOB, ANKRD30B, ANKRD34C, ANXA8, APAF1, APCDD1L, APLNR, ARHGAP4, ARHGDIG, ARHGEF2, ARL13A, ATP2B3, ATP6V0A2, AUNIP, AZGP1, B3GNT6, BHLHE40, BPIFB4, BTNL9,
C15orf62, C17orf114, C1orf162, CAPN14, CASK, CCDC154, CCND1, CD177, CD1C, CD22, CD48, CDHR1, CEL, CFAP58, CHMP7, CHRNA6, CIDEB, CIROP, CLCNKA, CLDN16, CLEC19A, CLEC4A, CLIP4, CNN2, CNR2,
CPLX4, CRTC1, CSAG3, CSNK1A1L, CTSW, CXCL16, CXCR6, CYP2D6, DAND5, DDC, DDT, DMP1, DMRTC1B, DNAH12, DPRX, DSG3, DUSP13B, E2F6, EIF1AX, EIF3A, EPCIP, EPN1, ERP27, EVI2A, F5,
FAM217B, FAM229A, FBXO28, FBXW10, FCRLB, FER1L6, FETUB, FLVCR2, FRRS1, FUT2, FUT3, G3BP2, GABRB1, GALNT9, GALR3, GATA3, GATA6, GK3, GPRC5A, GREM1, H4C16, H4C9, HBG1, HDAC10, HLX,
HRCT1, HS3ST6, HSD11B1, IFI27L2, IK, IL2RB, IL37, ITGAM, KCNH3, KLB, KLF1, KLK7, KLK8, KRT3, KRT80, KRTAP12-1, KRTAP4-1, LAMC2, LGALS2, LIPH, LIPN, LOC114841035, LPO, LRRC24, LRTM3,
LSM11, LST1, LTB, LYZL1, MAGED4, MAK, MDFIC2, MEIS1, MITF, MORC3, MR1, MRM2, MS4A5, MSLN, MTPN, MUC13, MYEOV, MYOM2, NACA2, NCCRP1, NEU4, NKAPD1, NLGN4X, NLRP9, NOP14,
NOX3, NPAS4, NR5A1, NTRK1, NWD2, NXPE1, NXPH4, NYX, OPCML, OPRL1, OR2L2, OTP, OTUD6A, P2RX1, PABPC4L, PAGE2B, PCDHB1, PGAM4, PHLPP1, PILRB, PIM3, POF1B, POLE, PPBP, PPP1R3G,
PRELP, PRSS33, RAB30, RAD9B, RAX2, RBP4, REN, RGPD4, RIIAD1, RNASE2, RNMT, RSPO1, RTBDN, RUVBL1, SCML4, SCN3A, SEC23IP, SFTPB, SLC10A5, SLC22A13, SLC22A16, SLC36A3, SLC38A3, SLC5A9, SLC6A13,
SLCO2B1, SLF1, SMIM38, SMIM7, SOX1, SPMAP1, SPTBN5, STARD6, STAT6, SYN3, SYNE3, SYNGR4, TAF13, TAFA3, TAP1, TBC1D26, TCEA3, TEX13B, TFAP2A, THAP12, TLE7, TLR9, TMEM88, TNFAIP8L2-SCNM1, TSSK6,
TTLL9, TUBA3E, TUBB4A, VOPP1, VWC2L, WDR64, WDR87, YIPF7, ZCCHC12, ZFP42, ZNF544, ZNF565, ZNF705D, ZNF831
